14d AJM
Rattus norvegicus, Enrichr library TG GATES 2020

Set type: genes differentially expressed in rat or human cells and tissues after a compound
Resource: https://toxico.nibiohn.go.jp/english/

Genes (141):
P2ry2, Ccnd1, Nampt, Agpat3, Rtp4, Tspo, Tnfaip8l1, Tmem106b, Adh4, Asns, Cyp4a1, Plpp2, Acot4, B4galt5, Epcam, Hacd1, Vldlr, Rbp7, Cemip2, Tff3, Smoc1, Egr1, Aqp7, Susd2, Vxn,
Serpina7, Rdh5, Mybl1, Pcsk9, Rhof, Duoxa1, Inhbc, Acot9, Acly, Cd276, Hspb1, Cadps2, Abcb1a, Plcxd2, Dpyd, Slc1a2, Papss2, Hebp2, Nsun4, Ugt2b1, Cidea, Nhej1, Hace1, Irs3, Csrp1,
Bhlhe40, Immp2l, Hmgn3, Large1, Apoa4, Zdhhc2, Thrsp, Syne2, Stac3, Slco1a6, Mdh1, Perp, Trappc9, Mgmt, Pik3c2g, Npdc1, Bhlha15, LOC100911033, Tnfrsf9, Pdlim2, Tmem164, H6pd, Itgae, Lig4, Thoc5,
Rps27l, Tk1, Tyro3, Nrg1, Scfd2, Cpq, Eppk1, Gria3, Slc16a6, Snx10, Ccng1, Wfdc3, Akr7a3, Uri1, Obp3, Mcm10, Gpt2, Scpep1, Fars2, Popdc2, Dab1, Anxa7, Gsta3, Acox2, Adgrv1,
Rb1, Sgcb, Pkib, Isyna1, Phgdh, Rab3d, Aldh1a1, Slc6a6, Fhit, Spp1, Insig1, Slc25a21, Rhpn2, Ddhd1, Commd1, Ormdl3, Rbms1, Lgals3, Arsb, Wdpcp, Slc44a4, Igfbp1, Sri, Comp, Cryl1,
Bbs9, Cyfip2, Tlcd4, Sugct, Bex3, Cyp17a1, Cxcl12, Hddc3, RT1-CE5, Hnrnpa1, Myh7b, Cxcl13, Sbspon, Cmss1, Anxa2, R3hdm2
